Gene set: ALKBH3
Species: Homo sapiens
Database: Harmonizome dataset CM4AI KOLF21J CRISPRi Gene Perturbation Atlas
Description: alkB, alkylation repair homolog 3 (E. coli). The Escherichia coli AlkB protein protects against the cytotoxicity of methylating agents by repair of the specific DNA lesions generated in single-stranded DNA. ALKBH2 (MIM 610602) and ALKBH3 are E. coli AlkB homologs that catalyze the removal of 1-methyladenine and 3-methylcytosine (Duncan et al., 2002 [PubMed 12486230]).[supplied by OMIM, Mar 2008] (NCBI Entrez Gene Database, 221120)
Set type: gene perturbation
Association: gene-gene perturbation associations by differential expression of gene A following perturbation of gene B
Measurement: gene expression by RNA-seq

Increased expression (228):
BPIFA2, SLC26A9, HPCAL4, IL22RA1, CRB1, PCDHB7, TM4SF20, NRAP, SLC25A41, CSH1, WDR87, USP26, FGD2, CYP26C1, RAET1E, HNF4A, CFHR5, GJA3, FOLR1, CD5, ZACN, RASL10A, OPRL1, LBP, MFAP5,
DRGX, OR5V1, SPINK14, OXT, ATOH1, PTGS2, TSHZ1, ASGR2, ETV7, TTLL8, SPNS2, TDRD9, C19orf67, SHCBP1L, CA6, REN, POSTN, SFTPB, ABCG4, MYPN, TDRD6, ITIH2, SPMAP2L, SIM1, DUSP9,
TMPRSS7, SLC25A2, TREX2, MAGIX, KCND3, CCDC42, UGT2A1, AVPR1B, ROPN1B, UNC93A, PRR20G, PRRT1B, GLYATL1B, UBE2L5, ODAPH, CBY2, CFAP206, H2AP, EIF2S3B, SAMD15, VCX3B, C7, CKM, TEX101, PCDHB10,
WDR38, GGT5, RHOXF2, ATP13A4, PTTG2, ELAVL4, UROC1, NHLRC1, TLR4, SASH3, S100B, S100G, CDSN, EXOC3L1, EXOC3L4, NPFF, MIA, LEF1, HHEX, MCIDAS, HMGCS2, TPSB2, FAM177B, CPA4, CYS1,
C2CD4B, IFNL4, NUPR1, CCL19, PPP1R14D, CALHM1, CALHM3, CYSLTR2, FNDC8, ZSCAN4, MR1, CNTF, RAD51AP2, EHF, NKX6-2, C11orf96, ARR3, DPRX, GRIN3B, THBD, ZCCHC12, LY6G6D, SLC25A34, GFY, KLHDC1,
MEPE, CCDC78, TTC24, SMPD3, ZNF835, SLC18A1, OR13G1, NXF2B, SH2D1B, COL6A5, KLK4, C8B, SPHKAP, B4GALNT2, OTOP2, PENK, DAW1, PGR, TMPPE, PDK4, OR9Q1, FGF10, OR3A3, ISLR2, APOL3,
TGM6, PPEF2, ABCA10, NPC1L1, CD226, NLRP9, C1orf141, NR2F1, CLEC2B, LEP, FGF7, PCDHGA11, SOST, NPAS4, WFDC11, CHRM1, PIK3C2G, TMTC3, SYBU, LEMD2, SGK2, GREB1L, CATSPERQ, CTDSPL2, DPP6,
MTMR3, HNRNPUL1, JADE2, RBM14, S100A14, BRINP3, NOD2, GABRD, KCNG3, TCEA3, MFAP4, PMF1, PIM3, VPS37A, ZEB2, TEX9, RNF10, WNK1, MYO3B, TCF7L1, MRNIP, LHFPL6, TMX3, UBL4A, THSD1,
FBXO34, ATP2C1, POPDC1, LTF, FADS6, NSDHL, MINDY2, TMEFF2, DLG1, PTCD2, LRRN3, ARLN, C11orf71, NMT1, EPM2AIP1, MEA1, MECR, ACTR5, TPD52, ANKRD18A, DACT3, RDH13, RASSF4, EPB41L5, SS18,
NEXMIF, ST8SIA6, ZBTB32

Decreased expression (128):
SEC24C, SFXN3, CD300A, COL16A1, FAM90A1, ZNF703, DNAH10, SSTR1, AKR1C2, LRRTM1, RPL3L, MEIKIN, ZMYND12, ST8SIA4, DNAH2, FAM216B, SYTL4, CHAD, RNF222, POTEF, IFI16, PTGDS, UPK3B, ADORA1, SCRG1,
SLC9A3, PTPN20, ITGA10, C1QL3, ABCB11, GATA4, NSG2, SLC49A3, DRC7, P2RX1, TACSTD2, ANKS4B, MAP1LC3C, F11, CCDC17, EMP1, FCGR2A, WNT16, SERPINA5, CATSPERD, MROH7, H3C13, HYAL3, UGT8, NBPF10,
RPL19, RPS6KL1, DNAH5, S1PR3, AMD1, UBTD1, SLC38A12, ERV3-1-ZNF117, SWI5, UBE2A, ZNF746, PXMP2, NTF4, ALOX12B, PADI3, CPLANE2, P2RX4, RAB40B, SKAP1, SYNPO, MBLAC1, CDNF, FAM78A, MTARC2, METTL23,
SMIM14, HDAC6, F8A1, SPIB, ING2, ZNRF2, PCDHA6, ABI3BP, BMX, CERS3, DPH6, HDAC9, CEND1, MRPL44, SMIM30, MFAP3L, PLA2G4A, MDP1, AIRIM, ATP6V1G1, EHD1, MBD4, SPATA45, TSHR, WHAMM,
C9orf78, ADAT1, MATK, CCDC127, PEX12, RBM39, INTS6, RBM47, ZNF134, H3-3A, GABRA2, RPL21, NDUFB10, CEP250, STRIP2, NAA50, SAYSD1, PDZD11, CALM2, ZNF740, EPB41L2, NOXRED1, MRO, BRF1, KIAA1143,
FILIP1, SOD3, TTK
